Organism: Homo sapiens
Source: Harmonizome dataset LINCS L1000 CMAP Signatures of Differentially Expressed Genes for Small Molecules
Set type: small molecule perturbation
Association: gene-small molecule associations by differential expression of gene following small molecule perturbation
Measurement: gene expression by L1000 assay

Increased expression (46):
TGFBR3, TRA2A, S100A7, ST7, H2BC12L, DUSP14, DIRAS3, SESN1, N4BP2L2, DSP, PLCB4, KRT15, HOOK2, H1-2, SLC5A3, PI3, H2BC12, CCL20, KRT13, KIAA0485, H2BC7, H2BC5, NSG1, FABP4, SLC39A6,
H2BC21, H2BC9, CDKN1A, H2BC6, H2AC6, ADI1, DDX3Y, RAMP1, TTC39A, FAS, DHRS2, H3C10, 1060P11.3, CCDC85B, H2BC8, PTGDS, H3-3B, SFRP1, GPM6B, HK2, H2AC8

Decreased expression (61):
ARHGDIB AUTS2 BCAT1 BGN C4BPA C5 CA12 CCL2 CEACAM5 CEACAM6 CLC COL1A2 COL4A2 COL5A1 COL5A2 CPB1 CST4 CXCL14 FGA FGB FGFR3 FGG FXYD5 GATM GINS2
GJA1 GPER1 GREM1 HES1 IGF2BP3 IGFBP5 IL1R1 LOX LPAR1 LRRFIP1 LYZ MARCKS MEIS2 MGLL NNMT NR2F1 NTS POLE2 PTGS2 RAD51 RGCC RGS2 RRM2 SLC7A11 SLC7A7
SNAP25 SRGN SYT1 TCF4 TFR2 TNFAIP6 TPM4 TSC22D3 VCAN WIPF1 YWHAH

Gene set: BRD-U64521890_XMD16-144_A549_24_h_3.33_um
